Gene set: GSE68156_0_v_5_dextran_mouse
Species: Mus musculus (genes given as human orthologs)
Database: Harmonizome dataset RummaGEO Drug Perturbation Signatures
Description: colon wt dss strain c57bl/6 vilcre dextran sulfate sodium vs colon tg water strain c57bl/6 vilcre cmvcanrf2 none (RummaGEO, )
Study: GSE68156
Link: https://rummageo.com/term-search?q=GSE68156
Set type: drug perturbation
Association: gene-drug perturbation associations by differential expression of gene following drug perturbation
Measurement: gene expression by RNA-seq

Increased expression (1011):
A4GNT ABCB6 ABCC2 ABCC3 ABCC4 ABHD11 ABO ACAA2 ACADS ACAT1 ACE2 ACER1 ACOT7 ACOX2 ACSF2 ACSL3 ACSM3 ACSS1 ACSS2 ACY1 ADCY6 ADH7 ADI1 AFAP1L1 AFM
AGMAT AHCY AIG1 AIMP1 AKIP1 AKR1B1 AKR7A2 ALAD ALB ALDH1B1 ALDH2 ALDH5A1 ALDOB ALG6 ANAPC13 ANKLE1 ANKRD9 ANP32B ANXA11 ANXA13 AP1M2 AP1S3 APEX1 AQP11 ARMC10
AS3MT ASCL2 ASDURF ASF1B ASPG ASPSCR1 ATG101 ATIC ATP13A4 ATP5F1A ATP5F1B ATP5F1C ATP5F1D ATP5IF1 ATP5MC1 ATP5MC2 ATP5PD ATP5PO AUNIP AURKA AURKB AXIN2 B3GNT7 BAIAP2L2 BAMBI
BANF1 BARD1 BCAT2 BCKDHA BEST2 BEX4 BIRC5 BLM BLVRB BNIPL BORA BPHL BRCA1 BRI3BP BTF3 BUB1 BUB1B BZW2 C15orf40 C1orf116 C1orf56 C1QBP C22orf39 C5orf52 C9orf50
CA1 CA2 CABCOCO1 CALR3 CAPSL CBR1 CBR3 CBS CCDC18 CCDC34 CCNA1 CCNB2 CCNF CCT2 CCT4 CCT5 CD24 CD320 CDA CDC20 CDC25B CDC25C CDC45 CDC50B CDC6
CDCA2 CDCA3 CDCA5 CDCA7 CDCA7L CDCA8 CDK1 CDK4 CDK6 CDKN3 CDO1 CDT1 CDX1 CELA1 CENPA CENPH CENPK CENPL CENPM CENPN CENPP CENPV CEP85 CERS6 CFTR
CHAF1A CHAF1B CHCHD5 CHDH CHEK1 CHKA CHTF18 CIART CISD3 CKAP2 CKS2 CLDN15 CLDN2 CLIC6 CLN6 CLNS1A CLSPN CLYBL CMAS CMSS1 COBL COPS7A COQ8A COX4I1 COX7A1
COX7A2L CPS1 CREG1 CRIP1 CRYL1 CSAD CSRP2 CTH CTTNBP2 CYC1 CYP11A1 CYP2S1 CYP2W1 CYP39A1 CYP4F22 DBP DCPS DCTD DCTPP1 DDC DDX39A DEPDC1B DHCR24 DHFR DKC1
DNAH8 DNAJB13 DNAJB7 DNAJC22 DNPH1 DOK7 DPP4 DPY30 DSCC1 DTL DTYMK DUT E2F1 E2F3 E2F7 E2F8 EARS2 EBP EBPL ECHDC3 ECHS1 ECI1 EEF1A1 EEF1B2 EEF1G
EEF2 EFCAB11 EFNA4 EIF2A EIF2B1 EIF3F EIF3G EIF3H EIF3I EIF3K EIF3L EIF3M EIF4B ELP3 EME1 ENGASE ENTPD5 EPHA1 EPHB3 EPN3 EPS8L3 ERCC6L ERFE ERH ERI2
ESCO2 ESD ESPL1 ESR2 ESRP1 ETFB ETV4 EVX1 EWSR1 EXO1 EXO5 EXOSC2 EXOSC5 EXOSC6 EZH2 FAAH FABP6 FAM107B FAM117B FAM13A FAM162A FAM184B FAM222A FAM3D FANCD2
FANCI FAT2 FAU FBL FBP1 FBXO21 FBXO5 FDX1 FDXR FEN1 FETUB FGFBP1 FGFR3 FH FIGNL1 FIZ1 FMO1 FMO4 FOXA2 FOXM1 FOXN1 FOXQ1 FOXRED2 FPGS FTL
FUT1 FUT4 FUT9 FXN FXYD3 G6PC3 GAL3ST1 GALM GALNT6 GAR1 GART GAS6 GCAT GCLC GCLM GFUS GGACT GGT6 GHRHR GINS2 GIPC2 GJB2 GJB3 GJB4 GJB5
GLI1 GLT1D1 GMDS GNPNAT1 GPATCH4 GPLD1 GPR83 GPT GPX2 GREB1 GREB1L GRHL2 GRIP2 GRWD1 GSR GSS GSTO1 GTSF1 GUCA2B H2AX H2AZ1 H2AZ2 HACD3 HADH HAUS4
HDAC11 HDDC2 HDGF HELLS HES6 HEXB HGH1 HHIP HID1 HINT1 HMGA1 HMGA2 HMGB2 HMGB3 HMGN2 HNRNPA1 HNRNPD HNRNPDL HOGA1 HOOK2 HOPX HOXA7 HPGD HPN HROB
HSD11B2 HSD17B10 HSD17B14 HSPA9 HSPD1 HTATIP2 HTR4 HUNK ICA1 IDH1 IDH2 IDH3A IDH3B IFI30 IFRD2 IGBP1 IGDCC4 IGFN1 IHH IKBKG IL36G IMPDH2 INSRR IPPK IQANK1
IQGAP3 ISYNA1 ITIH2 ITIH6 IVD JMJD7 KANSL2 KCNE3 KCNMB3 KCNN4 KCNQ1 KDF1 KDSR KHSRP KICS2 KIF11 KIF12 KIF14 KIF15 KIF18B KIF20A KIF22 KIF2C KLHDC9 KLK15
KNSTRN KNTC1 KPNA2 KRT18 KTI12 LAMTOR2 LARGE2 LARS2 LBR LDLRAD3 LFNG LGALS12 LGALS2 LGALS3 LGR5 LHPP LIG1 LIPT2 LMNB1 LOC728743 LONP1 LPAR2 LRFN4 LRRC40 LRRC8E
LSM4 LSR LYPLAL1 MAD2L1 MAFG MAGOHB MAOA MAOB MAP3K21 MCC MCCC2 MCEE MCM10 MCM2 MCM3 MCM5 MCM6 MCM7 MCOLN2 MCRIP2 MECR MED18 MELK MESP2 METAP1D
METTL1 METTL13 METTL26 MGST1 MGST2 MGST3 MIA MIA2 MICOS13 MINAR1 MINDY1 MIP MIS18BP1 MIX23 MLXIPL MNX1 MPST MRI1 MRM3 MRPL12 MRPL2 MRPL28 MRPL37 MRPL44 MRPL45
MRPL49 MRPL50 MRPL52 MRPL9 MRPS26 MRPS28 MRPS35 MRPS9 MRTFA MRTO4 MSRA MTARC2 MTHFD1 MTHFD1L MTX3 MXD3 MYB MYBL2 MYC MYCL MYCN NAA10 NAALADL1 NACA NAF1
NANP NANS NASP NCAPD2 NCAPG NCAPH NCAPH2 NDC80 NDFIP2 NDRG1 NDUFA10 NDUFB11 NDUFB5 NDUFS2 NEIL3 NEK2 NEU2 NEUROG3 NFE2L3 NFS1 NGEF NHLH1 NHP2 NIFK NIPSNAP1
NLE1 NME4 NMNAT3 NOA1 NOB1 NOC2L NOL9 NOP53 NOP56 NOP58 NOX1 NOXA1 NPC2 NPHS1 NPM1 NPM3 NPY1R NQO1 NRARP NRM NSA2 NSL1 NSUN2 NT5C NUCKS1
NUCLEOLIN NUDT1 NUDT19 NUDT21 NUDT6 NUF2 NUP210 NUP43 NUSAP1 NXPE2 NXPE4 OCIAD2 OCLN OIP5 ORC6 OTC OXA1L PA2G4 PABPC1 PABPC4 PAFAH1B3 PAK6 PAPSS1 PARL PBK
PCBD1 PCBP2 PCCB PCK2 PCLAF PCNA PCSK9 PCYT2 PDCD2 PDE8B PDIA5 PEBP1 PECR PER3 PEX39 PGAP3 PGD PGM1 PHB1 PHB2 PHF21B PHGDH PHLDA2 PI4K2B PIDD1
PIF1 PIMREG PIR PISD PIWIL4 PKDCC PKMYT1 PKP1 PLAC8L1 PLBD1 PLGRKT PLK1 PLP2 PM20D1 PMF1 PMM1 PNLIPRP1 POLD2 POLDIP2 POLE POLE2 POLI POLR1B POLR1C POLR1D
POLR2E POLR2H POLR3C POLR3G POU2AF3 PPA1 PPA2 PPAN PPARG PPAT PPIA PPP1R14B PPP1R14C PPP1R1B PPP2CB PRADC1 PRDM14 PRDX1 PRDX3 PRDX4 PRELID1 PRELID2 PRIM1 PRKCZ PRMT5
PRODH PRORP PRR15L PRR5 PRSS8 PSMB1 PSRC1 PTGR1 PTMA PUS1 PXYLP1 PYCR3 PYROXD2 QARS1 QDPR QSOX2 QTGAL QTRT1 RAB11FIP4 RAB15 RAB3D RACGAP1 RACK1 RAD51 RAD51AP1
RAD54B RAD54L RAMP1 RANBP1 RANGRF RAPGEFL1 RASD2 RBP2 RBP7 RCC1 RCC2 REEP4 REEP6 REG4 REPIN1 RETSAT RFC3 RFC4 RFC5 RGCC RGN RIDA RIOX1 RIPPLY1 RMI2
RNASE1 RNASEH2A RNASEH2B RNF149 RNF186 RNF32 RNF43 RP9 RPA2 RPIA RPL10 RPL10A RPL11 RPL12 RPL13 RPL13A RPL14 RPL15 RPL17 RPL18 RPL18A RPL19 RPL21 RPL22 RPL22L1
RPL23 RPL23A RPL24 RPL26 RPL27 RPL27A RPL28 RPL29 RPL3 RPL30 RPL31 RPL32 RPL34 RPL35 RPL35A RPL36 RPL36A RPL36AL RPL37A RPL38 RPL39 RPL4 RPL41 RPL5 RPL6
RPL7 RPL7A RPL8 RPL9 RPLP0 RPLP1 RPLP2 RPS10 RPS11 RPS13 RPS15 RPS15A RPS16 RPS17 RPS18 RPS19 RPS2 RPS20 RPS21 RPS23 RPS24 RPS25 RPS26 RPS28 RPS29
RPS3 RPS3A RPS4X RPS5 RPS6 RPS7 RPS8 RPS9 RPSA RRM1 RSAD1 RTCB RTKN RUVBL2 S100G SAC3D1 SACK1G SACK1H SAE1 SAMD13 SAPCD2 SAYSD1 SCML4 SDR42E1 SDSL
SELENOH SERBP1 SERF1B SERPINA9 SETD4 SFXN1 SGF29 SH3RF1 SH3RF2 SHCBP1 SHH SHISA2 SHMT1 SIKE1 SINHCAF SKA1 SKA3 SLAIN1 SLC12A2 SLC16A11 SLC16A12 SLC16A5 SLC16A9 SLC19A1 SLC1A4
SLC25A15 SLC25A3 SLC25A5 SLC27A2 SLC2A5 SLC34A1 SLC35A2 SLC35E3 SLC35F2 SLC35G1 SLC37A4 SLC39A5 SLC44A3 SLC5A1 SLC5A6 SLC6A4 SLC7A11 SMIM10L2A SMIM24 SMPX SMYD2 SNRNP25 SNRPE SNRPF SNRPG
SOD1 SOX21 SPAG5 SPC24 SPC25 SRSF2 SRSF6 SRXN1 SSTR1 ST3GAL6 ST6GALNAC2 STARD10 STARD7 STMN1 SUCLG1 SUCLG2 SULT1A1 SULT2B1 SURF1 SYCE2 SYPL1 SYTL1 TAB1 TACC3 TAF10
TAF1D TAF5L TALDO1 TAMM41 TARBP1 TAX1BP1 TCAF2 TCF19 TCP1 TDG TDRD12 TECR TEDC1 TEF TFAM TFAP4 THAP4 THEM4 THOC3 TICRR TIMM10 TIMM50 TIMM9 TIMP4 TINAG
TINCR TIPE1 TK1 TKFC TKT TLCD4 TM4SF5 TM6SF2 TMED6 TMEFF1 TMEM117 TMEM132C TMEM205 TMEM234 TMEM267 TMEM41A TMEM97 TMEM98 TMT1B TNS4 TOMM5 TOP2A TPX2 TRAIP TRAPPC6A
TREH TREX2 TRIM28 TRIM59 TRIT1 TRMT1 TROAP TRPV6 TSFM TSKU TSLIG3C TSPAN12 TSPAN33 TST TSTD1 TTK TTLL6 TTR TUFM TWNK TXN2 TXNDC16 TYMS UBE2C UBE2T
UCK2 UCP2 UGDH UHRF1 UNG UPB1 UQCR10 UQCRC1 UQCRC2 UQCRFS1 UTP14A VARS1 VDAC1 VDAC3 VDR VGLL4 VTCN1 VWA2 WDHD1 WDR31 WDR43 WDR46 WDR74 WEE1 WFDC2
WNK4 XKR5 XRCC5 XRCC6 XYLB YBX3 YIPF1 ZFP90 ZNF146 ZNF496 ZNF629

Decreased expression (1269):
A4GALT ABCA1 ABCA2 ABCA5 ABCA9 ABCC5 ABCC9 ABCG1 ABI2 ABI3BP ABLIM3 ABTB3 ACACB ACKR1 ACKR2 ACKR3 ACKR5 ACVRL1 ADAM12 ADAM19 ADAM22 ADAM23 ADAM9 ADAMTS10 ADAMTS12
ADAMTS19 ADAMTS2 ADAMTS4 ADAMTS5 ADAMTS6 ADAMTS8 ADAMTSL1 ADAMTSL3 ADARB1 ADCY1 ADCY4 ADCY5 ADCY7 ADCYAP1R1 ADD2 ADGRA1 ADGRA2 ADGRD1 ADGRF5 ADGRG3 ADGRG6 ADGRL1 ADGRL3 ADORA1 AEBP1
AFAP1 AFAP1L2 AFF2 AGAP2 AGGF1 AGTPBP1 AHI1 AIF1L AK4 AKAP12 AKAP6 AKT3 ALDH1A3 ALDH1L2 ALKAL1 ALPL AMIGO2 AMOTL1 ANGPT1 ANK2 ANKRD13D ANKRD33B ANKRD45 ANKRD50 ANKRD6
ANO4 ANO5 ANO6 ANTXR1 ANTXR2 ANXA5 ANXA6 AP1S2 APBA1 APBA2 APBB1 APCDD1 APLNR APOB APPL1 AQP5 ARAP3 ARHGAP10 ARHGAP23 ARHGAP29 ARHGAP35 ARHGAP6 ARHGEF10 ARHGEF12 ARHGEF15
ARHGEF17 ARHGEF25 ARHGEF40 ARHGEF6 ARMCX2 ARMCX3 ARMCX4 ARRB2 ARSI ARTN ASAP3 ASPN ASTN1 ATP11A ATP1B2 ATP2A2 ATP2B3 ATP2B4 ATP8B2 AXL B4GALT2 BACE1 BCL6 BEAN1 BEND4
BGN BHMT2 BICC1 BICD2 BMAL1 BMP1 BMP6 BMPR1A BMPR2 BNC2 BPIFB1 BRSK1 BTNL2 C11orf96 C15orf62 C16orf89 C18orf54 C1orf216 C1QTNF1 C1QTNF7 C20orf144 C21orf91 CACNA1B CACNA1C CACNA1D
CACNA1G CACNA1H CACNA2D1 CACNB2 CACNG7 CADM2 CADM3 CADM4 CALCRL CALD1 CALN1 CAMK2N1 CAMKK2 CANT1 CAPG CAPN13 CAPN6 CASKIN1 CASR CASTOR2 CAV2 CAVIN2 CBX6 CCBE1 CCDC136
CCDC3 CCDC8 CCDC80 CCDC88A CCKAR CCL20 CCL21 CCN4 CCR2 CD109 CD248 CD274 CD300LF CD34 CD36 CD38 CD47 CD55 CDC42BPA CDH11 CDH13 CDH19 CDH2 CDH3 CDH5
CDH6 CDH8 CDK14 CDK17 CDKL5 CEACAM20 CELF2 CELF3 CELSR3 CEP170 CEP85L CERCAM CFH CFP CHD3 CHD5 CHL1 CHRD CHRDL1 CHRDL2 CHRM2 CHRNA3 CHST11 CHSY1 CILP
CLDN5 CLIC4 CLIP3 CLIP4 CLVS1 CMKLR1 CMTM3 CNKSR2 CNKSR3 CNRIP1 CNTLN CNTN1 CNTNAP1 COL12A1 COL13A1 COL14A1 COL15A1 COL18A1 COL1A1 COL1A2 COL23A1 COL27A1 COL3A1 COL4A1 COL4A2
COL4A5 COL5A1 COL5A2 COL5A3 COL6A1 COL6A2 COL6A3 COL8A1 COLEC12 CP CPA3 CPED1 CPLANE1 CPNE2 CPT1C CPXM1 CREB3L2 CRISPLD2 CRTC3 CRYBG3 CSF2RB CSF3R CSMD1 CSPG4 CTPS1
CTSK CXCL12 CXCL17 CYFIP2 CYGB CYP19A1 CYRIA CYSLTR1 CYTH4 CYYR1 DAAM2 DAB2 DACT1 DAPK1 DCHS1 DCN DDAH1 DDR2 DENND2A DENND2B DENND5A DGKB DGKI DHH DHRS3
DHRS9 DIAPH2 DIP2C DIPK2B DISP2 DIXDC1 DKK3 DLC1 DLG4 DMBT1 DMD DMGDH DMTN DMXL2 DNAAF9 DNAH10 DNAH12 DNAH6 DNM1 DNM3 DOCK4 DPP10 DPT DPYSL3 DRAM1
DRP2 DSE DSEL DST DTX3L DUOX2 DUOXA2 DYNLT5 DYSF DZANK1 DZIP1 EBF1 ECM2 ECSCR EDA EDIL3 EDNRA EDNRB EFEMP2 EFNA5 EFS EGFL6 EGFL7 EGFLAM EHD2
EHD3 EIF4E3 EIF4G3 ELAVL4 ELK3 ELMO2 EMCN EMILIN1 EMILIN2 EML5 EMP3 ENG ENO2 ENTPD1 EPDR1 EPHA3 EPHA7 EPN2 ERG ERLN ESAM ETS1 ETV1 EVC EVC2
EXOC3L2 FAM110D FAM117A FAM171A2 FAM171B FAM20A FAM20C FAM219A FAM234B FAM3B FAM78B FAT3 FAT4 FAXC FBLN1 FBLN2 FBLN5 FBN1 FBXL16 FBXO10 FBXO32 FCER1G FERMT2 FGD5 FGF10
FGF2 FGF23 FGFR1 FGL2 FILIP1 FILIP1L FKBP10 FLNA FLRT2 FLT1 FLT4 FMN2 FMNL2 FMNL3 FN1 FNDC1 FNDC3B FNDC4 FOXC2 FOXF1 FOXF2 FOXP2 FOXS1 FREM1 FREM2
FRMD6 FRMPD4 FRZB FSCN1 FSTL1 FYN FZD1 FZD3 FZD4 G0S2 GABRA3 GABRG3 GAL3ST4 GALNT13 GALNT18 GALNT2 GAS1 GDA GDF11 GDF5 GFAP GFPT2 GFRA1 GFRA2 GGT5
GGTA1 GIMAP4 GIPC3 GJA5 GLI2 GLI3 GLIPR2 GLIS2 GML GNA12 GNA14 GNAO1 GNAZ GNB4 GNPDA1 GOLM2 GPC1 GPC6 GPM6B GPNMB GPR146 GPR153 GPR161 GPR162 GPR37L1
GPR84 GPRASP1 GPRASP2 GPRC5B GPX8 GRB10 GREM1 GREM2 GRIA2 GRIA4 GRIK3 GRK3 GRK5 GSDMD GUCY1A1 GUCY1B1 GULP1 GXYLT2 GZMB H3C13 HACD4 HAND1 HAS2 HCAR1 HDAC7
HDAC9 HDC HDGFL3 HEG1 HERC6 HEY2 HGF HIC1 HIP1 HIPK3 HIVEP2 HK2 HMCN2 HMGCLL1 HSPA1A HSPG2 HTR2B HTR7 HTRA3 IAPP ICAM1 ICAM2 IDO1 IFIT2 IGF1
IGF2 IGF2BP1 IGFBP4 IGFBP5 IGFBP7 IKZF4 IL17C IL18BP IL20RA IL4R IL6ST ILDR2 INSYN1 INSYN2B IRAG1 IRF2BPL ISLR ISX ITGA1 ITGA4 ITGAV ITGB1 ITGB3 ITGB8 ITIH3
ITM2A ITPKB ITPR1 JAK3 JAM2 JAM3 JCAD JMY JPH4 KALRN KANK4 KCNA2 KCNA6 KCNAB1 KCNB1 KCND3 KCNE4 KCNH2 KCNIP4 KCNJ10 KCNJ3 KCNJ5 KCNJ8 KCNK6 KCNMA1
KCNN3 KCNQ3 KCNQ4 KCNV1 KCTD12 KCTD15 KDM7A KDR KIAA1614 KIF1A KIF26A KIF26B KIF3C KIF5A KIF5C KIRREL1 KLF8 KLHL13 KLHL4 KRT80 LAMA1 LAMA2 LAMA4 LAMA5 LAMB1
LAMC1 LARP6 LATS2 LAYN LBP LDB2 LDLRAD4 LEPR LGALS1 LGI2 LGI4 LHFPL1 LHX6 LINGO2 LIX1L LMCD1 LMO2 LMTK1 LONRF2 LOX LOXL1 LOXL3 LPCAT4 LPGAT1 LPP
LRCH2 LRG1 LRP3 LRRC3 LRRC32 LRRC8C LRRN2 LRRN4CL LRRTM2 LRRTM4 LSP1 LTBP1 LTBP3 LTBP4 LTF LUM LYST LYVE1 MAB21L1 MAB21L2 MACF1 MACROH2A2 MADCAM1 MAF MAGEE1
MAML2 MAN1C1 MAN2A2 MAP1A MAP1B MAP2 MAP3K7CL MAP7D1 MAP9 MAPK10 MAPK4 MAST4 MATN2 MCAM MDFIC MEF2C MEGF10 MEIS2 MEOX2 MEST MFAP2 MFSD2A MGAT4C MGLL MGP
MMD2 MMP11 MMP19 MMP27 MMP8 MMRN1 MMRN2 MPDZ MPP2 MR1 MRC2 MRGPRF MS4A12 MSN MSRB3 MTCL2 MTCL3 MTSS2 MUC1 MUC2 MVB12B MX1 MXRA8 MYBPH MYCBP2
MYH10 MYO16 MYO1C MYO5A MYO9A MYT1L NACC2 NAP1L5 NAV1 NBEA NCALD NCAM1 NCAM2 NCKAP1 NCOA7 NCOR2 NCS1 NDST4 NEDD4 NEGR1 NES NEXN NFASC NFATC4 NFIL3
NFKB2 NFKBIE NFKBIZ NHS NHSL2 NIBAN1 NID1 NIN NKD1 NKX2-3 NKX3-2 NLGN2 NLGN3 NLRC5 NMNAT2 NOS1 NOS2 NOS3 NOTCH2 NPPC NPR1 NPR2 NPR3 NR1H4 NR2F1
NRCAM NRP1 NRP2 NRROS NRXN1 NSG1 NTN1 NTN4 NTNG2 NTRK3 NUAK1 NUPR1 NXN OAS3 OBSL1 OGFRL1 OLFM1 OLFML1 OLFML2B OLFML3 OPRK1 OSMR OXR1 OXSR1 P2RX1
P2RY14 P3H2 P3H3 P4HA1 P4HA3 PALM2AKAP2 PAMR1 PAQR8 PARD6G PARP14 PARP3 PARP8 PARP9 PARVB PBX1 PBX3 PBXIP1 PCDH19 PCDH7 PCDHA8 PCDHB14 PCDHB15 PCDHGA12 PCDHGA4 PCDHGB1
PCDHGC3 PCLO PCOLCE PCOLCE2 PCP4L1 PCSK1 PCSK2 PDE10A PDE1A PDE1B PDE3B PDE4B PDE5A PDE7B PDE8A PDE9A PDGFRA PDGFRB PDPN PDZD4 PDZRN3 PEA15 PECAM1 PENK PFKFB3
PGLYRP1 PHACTR2 PHF24 PHLDB2 PI15 PI16 PIANP PIEZO1 PIP4K2A PIRT PITPNC1 PITX1 PJA2 PKD1 PKD2 PKHD1L1 PKNOX2 PKP4 PLA2R1 PLAGL1 PLAT PLCB1 PLCL1 PLCXD3 PLEKHA4
PLEKHB1 PLEKHH2 PLEKHO1 PLEKHO2 PLET1 PLOD1 PLOD2 PLP1 PLPP3 PLS3 PLSCR4 PLVAP PLXDC2 PLXNA1 PLXNB3 PLXND1 PMEPA1 PNMA8B PODN PODXL POFUT3 POSTN POU3F3 POU6F1 PPFIBP1
PPM1E PPM1L PPP1R12A PPP1R18 PPP1R3C PRELP PREX1 PREX2 PRG4 PRICKLE1 PRICKLE2 PRIMA1 PRKCH PRKG1 PRNP PROS1 PROX1 PRR16 PRRG3 PRRT2 PRRX1 PRSS22 PRUNE2 PSIP1 PSMB8
PTAFR PTGER1 PTH1R PTK6 PTPN14 PTPRB PTPRM PTPRS PTPRT PXDN PYGO1 QKI QPRT RAB34 RAB3C RAB3IL1 RAB6B RAB8B RAI2 RARB RASAL2 RASGRF2 RASIP1 RASL11A RASSF2
RASSF8 RBMS1 RBMS3 RCN1 RCN3 RDH16 RECK REEP1 REL RELN REM1 RERG RET RFTN1 RFX2 RGL1 RGMA RGS1 RGS4 RGS5 RGS7BP RGS9 RHBDL3 RHOB RHOBTB1
RHOBTB3 RHOJ RIGI RILPL1 RIMKLB RIN3 RIPOR3 RIT2 RNF144A RNF150 RO60 ROBO1 ROBO4 RORA RPS6KA2 RRAD RRAGD RRBP1 RSPO3 RTL3 RTL5 RTP4 RUNX1T1 RXFP1 RYR2
RYR3 S100A4 S100A8 S100A9 S1PR1 S1PR3 SACS SAMD14 SAMD5 SAMD9L SATB1 SAXO1 SBNO2 SCARA3 SCN11A SCN1B SCN3A SCN3B SCN5A SCN7A SCOC SCUBE1 SDC3 SDK2 SELE
SELENON SELP SEMA3A SEMA3D SEMA3E SEMA3G SEMA4C SEMA6B SERPINE2 SERPINF1 SERPING1 SERPINH1 SERPINI1 SETBP1 SETD7 SFRP1 SFRP2 SFRP4 SFRP5 SGCB SGCD SH2B2 SH3KBP1 SH3PXD2B SH3RF3
SHANK1 SHANK3 SHC2 SHE SHISA3 SIK2 SIPA1 SIPA1L2 SIRPA SIX1 SLC12A4 SLC15A2 SLC15A3 SLC16A2 SLC16A7 SLC17A6 SLC2A12 SLC34A2 SLC35F1 SLC36A4 SLC38A3 SLC39A10 SLC39A4 SLC39A6 SLC43A3
SLC44A4 SLC4A3 SLC4A8 SLC5A7 SLC6A17 SLC7A14 SLC8A1 SLC8A2 SLCO3A1 SLIT2 SLIT3 SLITRK2 SLITRK3 SLPI SMARCA1 SNAP25 SNAP91 SNCAIP SNTB1 SNTB2 SNTG2 SOBP SOCS3 SOD3 SORCS1
SOSTDC1 SOX10 SOX11 SOX17 SOX18 SOX7 SPARC SPATS2L SPEG SPINK1 SPIRE1 SPNS2 SPON1 SPON2 SPPL2A SPRED3 SPSB1 SPTSSB SSBP2 SSC5D ST3GAL1 ST3GAL2 ST6GALNAC5 ST8SIA1 ST8SIA5
STAB1 STARD13 STARD9 STAT1 STAT3 STBD1 STEAP4 STK32A STK36 STOM STRIP2 STX11 STX1A STX1B STX2 STXBP4 STXBP5L SULF1 SULF2 SV2B SV2C SVEP1 SVIL SYDE1 SYNE1
SYNGAP1 SYT1 SYT11 TAC1 TACC1 TACR1 TAL1 TANC2 TAP1 TAP2 TAT TBKBP1 TC2N TCAF1 TCF21 TCP11L1 TEAD1 TECTA TEK TENM3 TGFBI TGFBR2 TGFBR3 TGM1 TGM2
THBD THOC5 THSD7A THSD7B TIE1 TIMP1 TIMP2 TIMP3 TLL1 TLN1 TLR4 TM6SF1 TMC3 TMCC2 TMED8 TMEM123 TMEM150A TMEM156 TMEM158 TMEM178B TMEM184C TMEM200A TMEM229A TMEM45A TMEM47
TMEM74 TMEM88 TMOD2 TMTC1 TNC TNF TNFAIP2 TNFRSF11B TNFRSF1B TNFRSF8 TNFSF12 TNFSF13B TNIP3 TNR TNRC18 TNXB TPBGL TPRN TPST1 TRAM2 TRIB2 TRIM15 TRIM40 TRIM47 TRIM6
TRIM9 TRPC1 TRPC3 TRPS1 TRPV2 TSHZ2 TSHZ3 TSPAN18 TSPYL4 TTBK2 TTC28 TTC8 TTYH1 TUBA1A TUBB4A TUBB6 UBA7 UGGT2 UNC5C UNC79 UNC80 USHBP1 USP13 UST VCAM1
VCAN VCL VGF VGLL3 VIM VMP1 VOPP1 VSIR VWA1 VWC2 VWF WASF1 WASF3 WDR86 WNK1 WNT2 WNT2B WNT5A WWTR1 XDH YPEL2 ZBTB20 ZBTB4 ZC3H12A ZC3H12B
ZCCHC24 ZEB1 ZEB2 ZFAND5 ZFHX4 ZFP36 ZFPM2 ZFTA ZNF217 ZNF366 ZNF385A ZNF423 ZNF449 ZNF521 ZNF536 ZNF660 ZNF710 ZNFX1 ZYX
